# LJP006 HS578T 3H-HG-5-88-01-0.12

Organism: Homo sapiens
Source: Enrichr library LINCS L1000 Chem Pert
Set type: genes differentially expressed after treatment with a drug or compound
Resource: https://clue.io/

Up-regulated or higher (50):
KCNK3 CIAO3 CXCL2 S100A9 TCEAL9 RGS2 HLA-DMA CAMP CHMP4A SLC1A3 GLS CHI3L1 MUC5B WFDC2 GPX3 SLC26A2 S100A8 NT5DC2 NPY MINDY1 KIT SPAG4 EXOSC4 SNAP25 PRUNE1
TCN1 SRC CD163 APLP1 PTGES CNN3 CAMK2N1 ALDH1A1 NEO1 SCG2 DNM1 LGALS8 TNC LTF PFKM F13A1 SLC11A2 PDZK1IP1 TGM2 CYP1B1 TPM4 GSAP KIF20A MKNK1 LCN2

Down-regulated or lower (49):
ADGRG6, ADIRF, AHR, ATP8B1, BLNK, CD200, CLEC3B, CXCL14, CYP4B1, DACH1, F2RL1, FABP4, FGF13, GOLGA4, GPX2, GREM1, GUSBP3, IER5, IFI27, IFIT1, IGFBP7, INHBB, ISG15, JPT1, KLF4,
KLF6, MAFB, MT1E, MUC2, MX1, NFIB, NOTCH2NLA, NPIPB3, PALMD, PDE4C, PHLDA1, PSCA, RPS6KA2, SERPINB2, SPINK1, SPP1, SRPX, STOM, THBD, TMEM47, USP6NL, VCAN, VDAC1, XIST
